BRD-A50774520_-666_A375_6.0_h_10.0_um
Homo sapiens, Harmonizome dataset LINCS L1000 CMAP Signatures of Differentially Expressed Genes for Small Molecules

Set type: small molecule perturbation
Association: gene-small molecule associations by differential expression of gene following small molecule perturbation
Measurement: gene expression by L1000 assay

Increased expression (104):
1060P11.3, ADAMTS1, ADM, ADRB2, ANKRD10, ANKRD12, ARID5B, ASNS, ATF3, BAG3, BCL6, CD55, CDKN1A, CHI3L1, CHI3L2, CLU, COL6A2, CX3CR1, DDAH1, DDIT3, DNAJB2, DNAJB4, DUSP1, DUSP5, EGR1,
EGR3, ETS1, FMOD, FOSB, FOSL2, FRY, GADD45B, GATA2, GEM, H1-2, H2BC12, HBB, HBEGF, HMGCS1, HMOX1, HSPA1A, HSPA4L, HSPA6, HSPH1, ID2, IFRD1, INPP1, IRS2, JMJD6, JUN,
JUNB, KLF4, KLF6, KLHL24, LTF, MAFF, MEG3, MMP1, MMP3, MMP7, MT1M, MYC, NAMPT, NCAM1, NFIL3, NR4A1, NR4A3, NUPR1, PCDH9, PDGFA, PEG3, PELI1, PLAC8, PPP1R15A, PTPN2,
RAPGEF2, RELB, RGS2, RHOB, RIOK3, RNMT, RUBCNL, S100A9, SERPINA1, SERPINA3, SERPINH1, SERTAD2, SFN, SHOX2, SLC2A3, SLPI, SPP1, TLCD3A, TMEM45A, TNC, TRIB1, TUFT1, TXNL4B, TXNRD1, TYMP,
WSB1, XBP1, ZFP36, ZFP36L2

Decreased expression (33):
- ACACB (acetyl-CoA carboxylase beta)
- ADIPOQ (adiponectin, C1Q and collagen domain containing)
- AREG (amphiregulin)
- AURKA (aurora kinase A)
- BMI1 (BMI1 proto-oncogene, polycomb ring finger)
- CCNA2 (cyclin A2)
- CD59 (CD59 molecule (CD59 blood group))
- CDK1 (cyclin dependent kinase 1)
- CIRBP (cold inducible RNA binding protein)
- ERBB3 (erb-b2 receptor tyrosine kinase 3)
- EREG (epiregulin)
- GINS1 (GINS complex subunit 1)
- GRWD1 (glutamate rich WD repeat containing 1)
- IER3 (immediate early response 3)
- KPNA2 (karyopherin subunit alpha 2)
- LEPROTL1 (leptin receptor overlapping transcript like 1)
- LGALS3BP (galectin 3 binding protein)
- LYPLA1 (lysophospholipase 1)
- MCAM (melanoma cell adhesion molecule)
- MLEC (malectin)
- NRP1 (neuropilin 1)
- PLIN1 (perilipin 1)
- PLK1 (polo like kinase 1)
- PLN (phospholamban)
- PSPH (phosphoserine phosphatase)
- RFTN1 (raftlin, lipid raft linker 1)
- RRS1 (regulator of ribosome synthesis 1)
- SERPINE2 (serpin family E member 2)
- SUV39H1 (SUV39H1 histone lysine methyltransferase)
- TBC1D16 (TBC1 domain family member 16)
- TFF1 (trefoil factor 1)
- THBS1 (thrombospondin 1)
- USP22 (ubiquitin specific peptidase 22)
